Organism: Homo sapiens
Source: Harmonizome dataset Tahoe Therapeutics Tahoe 100M Perturbation Atlas
Set type: drug perturbation
Association: gene-drug perturbation associations by differential expression of gene following drug perturbation
Measurement: gene expression by RNA-seq

Increased expression (100):
DDX1, GAPDH, IGF2, FMN1, ACTG1, AKAP12, RPL23, VIM, HSP90AA1, HSP90AB1, RPS6, PABPC1, TLE4, BPTF, EIF1, MEIS2, EXT1, NFAT5, RPL19, PTMA, B2M, SYT1, RPL34, NAP1L1, VCL,
TCF7L2, PTPRD, SOS1, DST, RPLP1, TPT1, RPLP0, CDH10, SLITRK6, TOMM20, HSPD1, LSAMP, ZSWIM6, PDE3A, RPL7A, PRRC2C, RACK1, LGR5, H3-3B, FNBP1, KLHL13, IFI16, REV3L, RPL32, RPS12,
COL1A1, RPL7, RPS3, RPL26, TIMP3, STAT3, CLTC, RPS5, ENO1, ASH1L, RPL35A, RNF213, SLIT2, FTL, TRIO, PLPP1, EEF2, CALD1, IER3, MED13, HNRNPA1, RPS24, ARIH1, RPL12, TPI1,
GLCCI1, NUCKS1, RPL31, KPNB1, ENAH, DCAF7, FAM13A, RPS27, SPTBN1, DYNC1H1, ADAR, CRH, EGR1, NPM1, PTPRK, BCAS3, TBX2, SP100, NFE2L2, COL3A1, THSD4, MYO6, TPST1, RSL1D1, RPL38

Decreased expression (100):
- CEMIP (cell migration inducing hyaluronidase 1)
- GPC5 (glypican 5)
- DTNA (dystrobrevin alpha)
- FRMD4A (FERM domain containing 4A)
- MAML2 (mastermind like transcriptional coactivator 2)
- EGFR (epidermal growth factor receptor)
- UBA6 (ubiquitin like modifier activating enzyme 6)
- KCNQ5 (potassium voltage-gated channel subfamily Q member 5)
- CDH13 (cadherin 13)
- TANC2 (tetratricopeptide repeat, ankyrin repeat and coiled-coil containing 2)
- DLG1 (discs large MAGUK scaffold protein 1)
- MLLT10 (MLLT10 histone lysine methyltransferase DOT1L cofactor)
- CAMK1D (calcium/calmodulin dependent protein kinase ID)
- SRPK2 (SRSF protein kinase 2)
- TENT4A (terminal nucleotidyltransferase 4A)
- NAA15 (N-alpha-acetyltransferase 15, NatA auxiliary subunit)
- CEP95 (centrosomal protein 95)
- PICALM (phosphatidylinositol binding clathrin assembly protein)
- SAMD4A (sterile alpha motif domain containing 4A)
- MRPS6 (mitochondrial ribosomal protein S6)
- AK1 (adenylate kinase 1)
- GALNT2 (polypeptide N-acetylgalactosaminyltransferase 2)
- NEK7 (NIMA related kinase 7)
- ELF2 (E74 like ETS transcription factor 2)
- MMAB (metabolism of cobalamin associated B)
- RFX7 (regulatory factor X7)
- LENG8 (leukocyte receptor cluster member 8)
- ANKRD50 (ankyrin repeat domain 50)
- QKI (QKI, KH domain containing RNA binding)
- PSME4 (proteasome activator subunit 4)
- GPR75-ASB3 (GPR75-ASB3 readthrough)
- AUH (AU RNA binding methylglutaconyl-CoA hydratase)
- MON2 (MON2 regulator of endosome-to-Golgi trafficking)
- DHFR (dihydrofolate reductase)
- PCBP2 (poly(rC) binding protein 2)
- BLTP1 (bridge-like lipid transfer protein family member 1)
- NETO1 (neuropilin and tolloid like 1)
- SPAG9 (sperm associated antigen 9)
- PTPRN2 (protein tyrosine phosphatase receptor type N2)
- SSBP2 (single stranded DNA binding protein 2)
- PTPRM (protein tyrosine phosphatase receptor type M)
- HMGCS1 (3-hydroxy-3-methylglutaryl-CoA synthase 1)
- FASN (fatty acid synthase)
- CHIC2 (cysteine rich hydrophobic domain 2)
- TENM2 (teneurin transmembrane protein 2)
- CD55 (CD55 molecule (Cromer blood group))
- NEDD4L (NEDD4 like E3 ubiquitin protein ligase)
- ZMAT3 (zinc finger matrin-type 3)
- FOXK2 (forkhead box K2)
- TIAM2 (TIAM Rac1 associated GEF 2)
- RBM33 (RNA binding motif protein 33)
- PTPRJ (protein tyrosine phosphatase receptor type J)
- GNAI3 (G protein subunit alpha i3)
- TNFRSF10B (TNF receptor superfamily member 10b)
- GARS1 (glycyl-tRNA synthetase 1)
- MAP3K5 (mitogen-activated protein kinase kinase kinase 5)
- USP15 (ubiquitin specific peptidase 15)
- WRN (WRN RecQ like helicase)
- DIP2C (DIP2 acetate--CoA ligase C (putative))
- RANBP9 (RAN binding protein 9)
- RREB1 (ras responsive element binding protein 1)
- PODXL (podocalyxin like)
- USP3 (ubiquitin specific peptidase 3)
- KDM6A (lysine demethylase 6A)
- RNF24 (ring finger protein 24)
- PDCD6IP (programmed cell death 6 interacting protein)
- MT2A (metallothionein 2A)
- SREK1 (splicing regulatory glutamic acid and lysine rich protein 1)
- VAV2 (vav guanine nucleotide exchange factor 2)
- PATJ (PATJ crumbs cell polarity complex component)
- NAV3 (neuron navigator 3)
- FRYL (FRY like transcription coactivator)
- DIP2B (DIP2 acetate--CoA ligase B (putative))
- MEMO1 (mediator of cell motility 1)
- NRG1 (neuregulin 1)
- STAT6 (signal transducer and activator of transcription 6)
- LYST (lysosomal trafficking regulator)
- SNX13 (sorting nexin 13)
- DIAPH3 (diaphanous related formin 3)
- NT5C2 (5'-nucleotidase, cytosolic II)
- DENND5A (DENN domain containing 5A)
- ROBO2 (roundabout guidance receptor 2)
- ASNS (asparagine synthetase (glutamine-hydrolyzing))
- APBB2 (amyloid beta precursor protein binding family B member 2)
- TBC1D12 (TBC1 domain family member 12)
- GRB10 (growth factor receptor bound protein 10)
- PCNX1 (pecanex 1)
- NFATC3 (nuclear factor of activated T cells 3)
- ERGIC1 (endoplasmic reticulum-golgi intermediate compartment 1)
- MAP4K3 (mitogen-activated protein kinase kinase kinase kinase 3)
- NR2C2 (nuclear receptor subfamily 2 group C member 2)
- OXSR1 (oxidative stress responsive kinase 1)
- COLEC11 (collectin subfamily member 11)
- PAN3 (poly(A) specific ribonuclease subunit PAN3)
- KCTD3 (potassium channel tetramerization domain containing 3)
- FBXO34 (F-box protein 34)
- ANAPC1 (anaphase promoting complex subunit 1)
- PIAS2 (protein inhibitor of activated STAT 2)
- IARS1 (isoleucyl-tRNA synthetase 1)
- URI1 (URI1 prefoldin like chaperone)

Gene set: LY-2584702 (tosylate salt)_CHP-212
LY-2584702 (tosylate salt) perturbation in CHP-212 cell line (Tahoe Therapeutics)
